Set: 3hr galactosamine
Species: Rattus norvegicus
Database: Enrichr library TG GATES 2020
Set type: genes differentially expressed in rat or human cells and tissues after a compound
Resource: https://toxico.nibiohn.go.jp/english/

Genes (423):
2510039O18Rikl Abcg2 Abi3bp Acat2 Acer3 Acsm2 Acvr1 Adgrg2 Adh1c Adh7 Adss1 Aebp2 Aff1 Aff4 Aftph Akap5 Akr1c19 Akr1d1 Aldh1a1 Aldh1a2 Alkbh2 Alpl Ammecr1l Ankrd11 Ankrd17
Ankrd33b Ano1 Arf2 Arl4a Ash1l Atf3 Atf7ip Atp2b2 Atp6ap2 Atxn2 Aurkb Azin2 B3glct B4galt1 Baiap2l1 Bbs5 Bckdk Bcl3 Bhlhe40 Bmp5 Brd4 Btg1 Btg2 Bub1 Bzw2
C11h21orf91 C18h18orf54 C1qtnf1 C2cd2l C6ORF47 C7h19orf25 Cacna1f Camsap3 Caprin1 Cavin2 Ccdc127 Ccdc167 Ccdc6 Ccl21 Ccl7 Ccna2 Ccpg1 Cdc42ep4 Cdk12 Cdk14 Cdkn1a Cenpq Cert1 Ces1d Chac1
Chd1 Chd7 Cidea Cipc Cited2 Cldn3 Clec11a Clec14a Cnot11 Cnot9 Col13a1 Colec12 Coq9 Cpt1a CRXOS Csnk1d Csrnp1 Ctf1 Cxcl1 Cyp17a1 Cyp39a1 Cyp4a8 Cystm1 Dennd1b Depdc5
Dhx58 Dio1 Dixdc1 Dnaja1 Dnajb1 Dnajc13 Dot1l Dusp6 Dyrk2 E2f1 Ebag9 Ect2 Edc3 Edrf1 Egr1 Eif1a Eif2ak2 Eml4 Enpp5 Epb41 Ephx2 Epm2aip1 Eppk1 Esf1 Etv3
Exo5 Exoc3l2 Fam149a Fam171a1 Fam20c Fam98a Farp2 Fasn Fat1 Fbxo46 Fcrla Fem1a Fgd5 Fkbp7 Foxa1 Foxo3 Foxp2 Fzd4 G3bp1 Gck Ggt1 Glyatl2 Glyctk GM4961 GM7935
Gnl3 Gopc Gorasp1 Gpr68 Gramd4 Greb1l Gsta3 Gsto2 Gtf2b Gucy1b1 Hamp Hgs Hmmr Hmox1 Hnrnpa2b1 Htatip2 Huwe1 Hycc2 Icam1 Ier3 Ier5 Ifit2 Igfbp2 Il1r1 Il6r
Inhbe Inmt Insig1 Irf1 Irf2bp2 Irf2bpl Irf9 Itga9 Jade1 Jun Junb Kdm6b Khdrbs3 Kiaa0232 Kiaa1671 Klf15 Klrg1 Kng2 Knstrn Krt18 Lepr Lgals2 Lima1 Limch1 Limk2
LOC102555400 LOC257650 Lpin1 Lpl Lrp11 Lrrc40 Lrrc42 Lrrc4c Lrrfip1 Lrrn4 Ltbp1 Mafg Magi3 Mamdc2 Map7d1 Marcks Mcl1 Mcu Mdh1 Mecom Mettl16 Mettl6 Mical2 Mideas Mis18a
Mitd1 Mllt10 Mmgt1 Mmp14 Mmp2 Mmrn2 Mt2 Mthfr Mybl1 Myo1d N4bp1 Nabp1 Nae1 Nat9 Ncor2 Nfatc1 Nfya Nhsl3 Nlrc5 Nos1ap Nr3c1 Nsd3 Nufip2 Numb Obp3
Ociad2 Onecut2 Otub2 Pacsin2 Pacsin3 Pamr1 Pbk Pclaf Pde4dip Pfkfb1 Phlda3 Pik3c2g Pim3 Pla2g2a Plin2 Plxna2 Pop7 Ppcs Ppic Ppm1k Ppp1r26 Ppp1r3b Ppp1r7 Pprc1 Pptc7
Praf2 Prdm4 Preb Prickle2 Prkch Prlr Prox1 Prpf3 Prrc1 Prrc2c Ptn Ptpn2 Ptrh2 Pum1 Pus3 Pygo2 Rab11fip4 Rab20 Ralgapb Ranbp10 Rap2c Rapgef2 Raph1 Rasd1 Rbm15
Rbm39 Rbp2 Rcl1 RGD1559600 Rgs3 Rhbdf1 Rhob Rhobtb3 Rhof Riox1 Rmdn2 Rnase12 Rnf138 Rnf141 Rnf25 Rpp38 Rreb1 Rrp1b Rtn4rl2 S1pr2 Saxo6 Sdc4 Sec16a Sectm1b Sema3g
Serpinb1a Sertad2 Setd5 Sgk1 Sgms1 Sik1 Sipa1l2 Slc1a4 Slc22a25 Slc25a46 Slc30a1 Slc35a3 Slc35f6 Slc38a2 Slc39a10 Slc43a1 Slc7a1 Slc9d1 Sltm Smc2 SMS-PS Sort1 Spc25 Spp1 Sqstm1
Srf Srsf4 Ssh2 Stat3 Stbd1 Stx5 Synrg Tbc1d25 Tcf7l1 Tdrp Tent2 Tent4a Terf2ip Tet3 Tfg Thumpd1 Ticam1 Tm7sf3 Tmco6 Tmem178a Tnfrsf1a Top2a Tpr Tra2b Trabd
Trak1 Trib1 Trim27 Trim5 Tsc22d1 Tspan12 Tsx Ttc27 Tti2 Ttpal U2af1 U2surp Ube2g2 Ubxn8 Ugt2b34l1 Usp42 Usp6nl Utp3 Vasn Vnn1 Wasl Wdr33 Wfdc3 Wwox Xiap
Yars1 Yeats2 Ythdc1 Zbtb21 Zbtb24 Zbtb6 Zc3h4 Zcchc14 Zdhhc23 Zeb2 Zfp217 Zfp260 Zfp266 Zfp324 Zfp36l1 Zfp592 ZFP750 Zfp764l1 Zfp869 Zmat1 Znrf1 Zswim1 Zxdb
